# NEFM

Organism: Homo sapiens
Source: Harmonizome dataset LINCS L1000 CMAP CRISPR Knockout Consensus Signatures
Set type: gene perturbation
Association: gene-gene associations by differential expression of gene A following perturbation of gene B
Measurement: gene expression by L1000 assay

neurofilament, medium polypeptide. Neurofilaments are type IV intermediate filament heteropolymers composed of light, medium, and heavy chains. Neurofilaments comprise the axoskeleton and functionally maintain neuronal caliber. They may also play a role in intracellular transport to axons and dendrites. This gene encodes the medium neurofilament protein. This protein is commonly used as a biomarker of neuronal damage. Alternative splicing results in multiple transcript variants encoding distinct isoforms. [provided by RefSeq, Oct 2008] (NCBI Entrez Gene Database, 4741)

Increased expression (250):
RPS4Y1, LSM5, SCD, ZBTB18, TIMP3, ZDHHC6, RPA3, FXYD6, ATP8B1, DEGS1, ZBTB20, MCAM, PLN, ARHGAP29, SORBS1, ADIRF, METRN, SPARCL1, INSIG1, NME4, CEP15, AGTR1, SNRPG, NR2F2, TMSB15A,
REEP1, PDLIM3, LONP2, RNASE1, CYP2B6, ALDH1A3, MYH11, PXMP2, APOD, EREG, PTGS2, TMED7, NDUFB8, G3BP2, H2AZ2, ING3, FIS1, MAD2L1, HELLS, MPO, DCXR, MSMO1, ZNF160, CHN2, JAG1,
SEC23A, RPL36, EIF1AY, FBXW12, GGH, KAZN, H2AZ1, ZNF721, PYCARD, DES, HS3ST1, LPAR6, KDM5D, ACSL5, PRKCB, GGCT, RUFY3, SEMA6A, HMGB2, ARL6IP1, HAUS2, AMACR, OXA1L, DCK, ENPP1,
FABP7, ITM2A, NSL1, ADGRF5, EEF1D, ARL5A, SRSF7, SEPTIN10, MGST2, HAUS4, ASF1A, TMEM14B, NPTX2, ITGA7, DNASE1L3, NDUFC1, SHTN1, RMI1, RPL26L1, ASNSD1, GINS2, ARL3, PID1, NFATC3, OLFM1,
RGS1, GSTO1, APOC1, CBX3, GUSBP3, C1orf174, ELOVL6, LGR4, LGALS1, NOTCH2NLA, LGALS13, NPY, PIPOX, PPA2, THBS4, CCL19, CHRDL1, PRR11, NDUFB6, HADHA, GTPBP8, CCNB1IP1, ADGRL4, PDIA3, NUP54,
KCND3, CNIH1, MXRA7, FASN, SLC39A6, TARP, H1-0, DDX3Y, COXFA4, EI24, COQ2, SQLE, LRIG1, KCNE4, CFP, UQCRQ, LSM6, MORF4L1, RPS17, NHS, MBL2, IL33, ATP5ME, CYTL1, HNRNPK,
CKS2, RPL23AP32, TMEM38B, BEX1, ACAT2, CADPS2, LYZ, C7, SLC37A4, SIGLEC15, CDS1, PRDX3, KRT10, F8, BZW1, CXCL12, CAMLG, CPVL, ARMCX1, ITPRID2, MYLK, HLA-F-AS1, PARK7, COX7A1, ATP5MC2,
SLC16A4, RAPGEF5, MAGT1, POLE3, CTNND1, RPL35, C1orf54, CENPU, DMAC2L, CALD1, MIS12, USP13, HSD17B7, CDKN1B, NPIPB3, TMED2, GINS1, GNG10, TGFBR2, GTF2H5, NFU1, MRPS33, CLK4, BCHE, GSTA4,
IDI1, KRCC1, CGRRF1, NAP1L1, CYP51A1, STK10, NFIB, DCPH1, SCAF4, NDRG2, ARID4A, CYB5A, SLC5A6, PRG2, FRZB, UXT, SNRPE, PRPS2, CCL21, GPX4, POLE2, NPM3, NIPSNAP2, MYRIP, HINT1,
GPM6A, SYPL1, PLIN2, MTARC1, TMX1, NAT1, TOB1, KANSL2, ADK, GPR183, SLC27A5, PECR, MANSC1, TNIK, TMBIM4, GALNT6, TSPAN13, TARDBP, TSPAN7, PDE4B, MYO5C, NUDT9, ATP1A2, IL17RB, PSMA2

Decreased expression (249):
SSBP2, MAGEA3, MAGEA12, PRAME, POU2AF1, XPO7, ADM, XIC, RND3, PLBD1, CLTB, RCAN1, PIM1, H2AC6, ATF3, KRT16, ASNS, RELB, MX1, GULP1, KRT7, CHST2, MAGEA1, IFI16, SYNGR3,
MME, ATP6V1D, GBP2, HMOX1, WARS1, CCN2, CA2, CBS, SLC2A1, AHNAK2, NEAT1, NT5E, PEG10, KLK10, SLC6A8, DNAJC6, DLK1, KRT15, MVP, MZB1, EPS8L2, HOXB6, PLTP, DNAJB2, BSG,
KRT17, IRF1, EIF5A, CHAC1, FADS3, CTSA, SLPI, MUC5B, HOXB7, AMDHD2, CHGB, HOXB2, IL32, ZNF185, ISG20, BACH2, MAGEA4, DBN1, FZD2, TLE4, EIF2S3, TXLNA, SERPINH1, ROBO1, COL7A1,
OPTN, CD14, IL15RA, MRC2, MX2, LEF1, PDZK1IP1, NLRP2, SAMD9, CTSZ, FNDC3B, LPIN1, VNN1, SERPING1, GJA1, LUM, COL5A2, SOCS1, PLCL2, ZBED2, INHBB, BMP4, SLC3A2, TUBB2A, APOL1,
SLC7A1, BCL2L1, COL4A5, PRKCA, ALAS2, SH3TC1, FOXN3, KRT6A, CDC20, GCH1, TNFRSF17, PFKFB3, FBLN1, SERPINA1, AKR1B10, PBXIP1, LAMA2, RBMS1, KLK11, MFAP5, SLC7A11, ZEB1, IDO1, LAMB3, COL15A1,
HCRT, HSPH1, TWIST1, SLC39A14, SYNE3, FMO1, MT1X, PRF1, SLC4A1, HS2ST1, CIAO3, TAX1BP3, CA12, CALB1, TCIRG1, SULT1C2, NELL2, PCDH9, KRT18, TFRC, PSAP, TIMP2, IFI35, GRN, IGSF3,
PLD3, STIP1, IFI27, MTCL1, NRCAM, PIM2, ITPKC, BCL3, PARP12, CXCL13, H2BC5, SIK1, CD38, LHFPL2, LAMP1, GBP1, ZSCAN18, C1QA, PLK1, DSG3, BTG2, CD163, TRPS1, FGB, SLC7A7,
XK, DENND1B, KRT6B, KLF5, LAMB1, SCPEP1, IRF4, H1-2, TARS1, TYMP, JUP, ABCF1, HEPH, CYP27B1, SQSTM1, CD2AP, CHEK2, CCDC86, RRAS2, MMP7, RHOF, COL4A6, IRF7, AIM2, GAB2,
FOLR1, RIMS3, HSPA8, QPCT, FBXL7, TAP1, VCAN, RALBP1, UBE3B, EIF2S2, EIF5B, ITGA3, WNK1, MGLL, PITX1, COL5A1, C1QB, EPB42, CD79A, DEPP1, CHST15, MPP1, WASHC4, YARS1, PRKD2,
INAVA, ADGRE5, MRPS12, VWA8, MMP11, ADAMTS1, POLDIP2, AHSA1, AHSP, ARHGEF18, UPP1, PSMF1, TRIM58, P2RX5, CD247, CTSB, BMP2, LGALS3BP, C1R, ETHE1, TWF2, CD70, DROSHA, FOXD1

Link: https://ncbi.nlm.nih.gov/gene/4741
